MGS741 Murine age12wk heart AJ Dysferlinopathy v C57BL6J GSE10744
Mus musculus, Enrichr library SysMyo Muscle Gene Sets

Study: GSE10744
Set type: genes differentially expressed in disease samples or models against controls
Resource: http://sys-myo.rhcloud.com/

Up-regulated or higher (163):
A530016L24Rik, Abhd1, Abracl, Acbd4, Acyp2, Adss1, AI464131, Akr1c14, Alad, Ankrd1, Apobec2, Arl6, Art1, Atp10d, Baiap2l1, BC004004, Bche, Cavin1, Cdc14b, Cdk5rap1, Chek2, Chm, Ciao2a, Clec2d, Clec3b,
Cops7a, Coq5, Cpsf4, Cptp, Crnkl1, Cryba4, Cxadr, Cygb, Dbh, Dcakd, Dcps, Dctn4, Dhrs7c, Dnah8, Dnai1, Dusp3, Egr1, Enho, Ephb1, Epm2a, Etfrf1, Extl1, F11r, Fah, Fahd1,
Fap, Fmn1, Frg1, Fsd2, Gask1b, Gbp2b, Gchfr, Gcnt1, Glo1, Glrx, Gnb1, Gnb4, Grb14, H4c8, H4c9, Hcfc1r1, Hddc3, Hdhd3, Hebp1, Hemk1, Higd1a, Ifi202b, Ift81, Itga9, Kcnd2,
Kcnk2, Lix1l, Lrrc39, Lyplal1, Magi3, Man2a2, Mapda, Mdm2, Mest, Met, Mrpl15, Mrps34, Msrb1, Msrb3, Mtfr1l, Mtln, Nceh1, Ngrn, Nipsnap2, Nppb, Ntmt1, Ntn1, Nupr2, Ociad1, Ociad2,
Odc1, Pacsin1, Pgm5, Pi4kb, Pih1d1, Pkdcc, Pkp2, Pla1a, Pla2g4e, Ppil1, Ppp1r14a, Ppp1r16b, Ppt1, Prkar1a, Cap1, Prxl2c, Psmg4, Psph, Ptpa, Pxylp1, Pygb, Pygl, Pyroxd2, Retsat, Rhobtb3,
Rmdn3, Rnls, Rom1, Rtn4, Rtn4r, Sccpdh, Serpine1, Sgca, Sh2d4a, Sh3bgr, Slc35d1, Slc37a4, Smim3, Sparcl1, Spint2, Srsf2, Supt16, Tafa2, Tars1, Tbc1d23, Tesc, Thbs4, Tmem37, Tmem53, Tmem87a,
Triqk, Trnp1, Tsnax, Tspan17, Txnrd3, Ube2d-ps, Ubiad1, Utp18, Vcpkmt, Vps33a, Wdfy1, Zfp30, Zfp938
